Organism: Homo sapiens
Source: Harmonizome dataset CM4AI KOLF21J CRISPRi Gene Perturbation Atlas
Set type: gene perturbation
Association: gene-gene perturbation associations by differential expression of gene A following perturbation of gene B
Measurement: gene expression by RNA-seq

Increased expression (215):
CPLX4, APOC4, NGB, ETNPPL, CSF1R, ATP6V1B1, NTRK1, HBA2, COX6A2, AIPL1, TSPAN1, TEX29, C22orf31, PRG2, SRGN, CXorf58, LRRN4CL, TMEM40, LPO, MRPL53, GPR151, CD163, ABHD16A, BTC, SRMS,
SELPLG, CSRP3, FGD2, USP26, GPR55, SCN2B, TMEM176A, GJB5, CPB1, MISP, CRYGC, TBATA, IL2RA, CLEC2A, SPATA31G1, C2orf78, PRR29, MEIKIN, RLN3, SIGLEC1, TCHHL1, FABP4, GPT, ADGB, TDRD9,
GPHB5, KCNE2, TPH1, UPK3A, GBP6, HAO1, SELP, SEPTIN14, SQOR, GK3, TBXT, CLXN, JAML, MPIG6B, PPDPFL, CLEC20A, HOATZ, SERTM2, LOC128125822, CPNE8-AS1, PNMA6F, BNC1, C20orf202, IQCF1, HLF,
CFHR3, FOXL1, GPR83, LIPC, OASL, CFAP99, DNASE2B, SPDYC, CDK5R2, EXOC3L1, MS4A13, ARHGAP15, CSAG2, LY6H, BDKRB1, ASB4, OR56B2, PHACTR3, SERPINB10, EBLN1, CSTA, NCOA5, NXNL1, SUPT20HL1, EDN3,
ZSCAN4, NACA2, TFAP2A, TP53AIP1, VAX2, MPZL3, PLA2G4D, TCF21, PSORS1C1, LST1, DEFB107B, PTGIR, GLOD5, FKBP1C, ETV3L, OTP, KCNA5, TYR, SLN, NOBOX, IGLL1, GPR62, VWA7, PCDHGA3, DNAJC15,
C16orf78, SPATA3, HOXD1, WFDC5, TAS2R50, PPEF2, AQP10, LAMP3, GRAP2, APOL4, TAS2R46, IL10RA, NEUROD2, HTR4, KCNK15, SSX3, ZC3H11B, SKOR2, IFNE, CHRM1, IRX4, MMP13, HHIPL2, SNTN, RBM24,
PHLPP2, RHOBTB3, NME5, ZC3H7B, TSFM, DUSP4, C1orf174, MAZ, DNAH2, RPS6KA2, LINC02560, STXBP5L, LUZP2, ACTN4, ZBTB2, JCAD, ZC3H12C, SPDEF, MYO1G, ALDH8A1, RAB36, TNR, LMOD2, ARF5, PTPN23,
NAV3, CHRNA5, ITM2C, ZNF347, DEAF1, SHOC2, CES2, CLEC1A, TPPP, ZNF366, FABP3, LOC112694756, EMILIN1, RAC2, POLE, UBOX5, NFKBIL1, MMD2, OXTR, DCAF7, ZNF732, SLC12A8, CA1, CDX4, CITED4,
TENT5A, SHANK2, H3-7, IL1A, WFDC8, UCN, POLR2J2, NR4A3, ADH6, PCDHA5, WDR12, GBA3, PADI3, BANK1, TMEM87B

Decreased expression (90):
- GRIN1 (glutamate ionotropic receptor NMDA type subunit 1)
- CLDN14 (claudin 14)
- IGFBP7 (insulin like growth factor binding protein 7)
- TUBA3D (tubulin alpha 3d)
- AMBP (alpha-1-microglobulin/bikunin precursor)
- CBLN3 (cerebellin 3 precursor)
- CHRNB3 (cholinergic receptor nicotinic beta 3 subunit)
- ERVW-1 (endogenous retrovirus group W member 1, envelope)
- GIPC3 (GIPC PDZ domain containing family member 3)
- PATE2 (prostate and testis expressed 2)
- TACSTD2 (tumor associated calcium signal transducer 2)
- RSPH4A (radial spoke head component 4A)
- DCST1 (DC-STAMP domain containing 1)
- TMPRSS6 (transmembrane serine protease 6)
- CALML6 (calmodulin like 6)
- KLHL6 (kelch like family member 6)
- LMX1A (LIM homeobox transcription factor 1 alpha)
- SLC46A2 (solute carrier family 46 member 2)
- SLC38A3 (solute carrier family 38 member 3)
- GARIN6 (golgi associated RAB2 interactor family member 6)
- CHIT1 (chitinase 1)
- TNNI1 (troponin I1, slow skeletal type)
- OR2B6 (olfactory receptor family 2 subfamily B member 6)
- SLC6A12 (solute carrier family 6 member 12)
- TPBGL (trophoblast glycoprotein like)
- XCL1 (X-C motif chemokine ligand 1)
- LCN2 (lipocalin 2)
- ADAMTSL4-AS2 (ADAMTSL4 antisense RNA 2)
- CLRN1 (clarin 1)
- CBR3 (carbonyl reductase 3)
- STAB2 (stabilin 2)
- TRAM1L1 (translocation associated membrane protein 1 like 1)
- ATAD3C (ATPase family AAA domain containing 3C)
- ALX3 (ALX homeobox 3)
- MECOM (MDS1 and EVI1 complex locus)
- CRISPLD2 (cysteine rich secretory protein LCCL domain containing 2)
- SPTLC2 (serine palmitoyltransferase long chain base subunit 2)
- CALCRL (calcitonin receptor like receptor)
- CD248 (CD248 molecule)
- RHOG (ras homolog family member G)
- CDH26 (cadherin 26)
- BTLA (B and T lymphocyte associated)
- IL32 (interleukin 32)
- FGF22 (fibroblast growth factor 22)
- FRAT1 (FRAT regulator of Wnt signaling pathway 1)
- TGM1 (transglutaminase 1)
- GET4 (guided entry of tail-anchored proteins factor 4)
- RPH3A (rabphilin 3A)
- C2orf68 (chromosome 2 open reading frame 68)
- NSMCE3 (NSE3 component of SMC5/6 complex)
- RPL4 (ribosomal protein L4)
- SRC (SRC proto-oncogene, non-receptor tyrosine kinase)
- SLFN12 (schlafen family member 12)
- VSIG1 (V-set and immunoglobulin domain containing 1)
- RHOXF1 (Rhox homeobox family member 1)
- ACHE (acetylcholinesterase (Yt blood group))
- ACTL6A (actin like 6A)
- IQSEC3 (IQ motif and Sec7 domain ArfGEF 3)
- WSB2 (WD repeat and SOCS box containing 2)
- PRKCZ (protein kinase C zeta)
- MORF4L1 (mortality factor 4 like 1)
- PPP1R21 (protein phosphatase 1 regulatory subunit 21)
- PSTPIP2 (proline-serine-threonine phosphatase interacting protein 2)
- SUB1 (SUB1 regulator of transcription)
- PEX19 (peroxisomal biogenesis factor 19)
- P3H4 (prolyl 3-hydroxylase family member 4 (inactive))
- ATXN7L1 (ataxin 7 like 1)
- ZNF718 (zinc finger protein 718)
- TDRD5 (tudor domain containing 5)
- ATPAF1 (ATP synthase mitochondrial F1 complex assembly factor 1)
- APLP1 (amyloid beta precursor like protein 1)
- MYO1D (myosin ID)
- OGFOD3 (2-oxoglutarate and iron dependent oxygenase domain containing 3)
- PLA2G12A (phospholipase A2 group XIIA)
- ALG9 (ALG9 alpha-1,2-mannosyltransferase)
- MYO1F (myosin IF)
- UBIAD1 (UbiA prenyltransferase domain containing 1)
- TMPRSS5 (transmembrane serine protease 5)
- RPRD1B (regulation of nuclear pre-mRNA domain containing 1B)
- PDIA3 (protein disulfide isomerase family A member 3)
- SLC35D2 (solute carrier family 35 member D2)
- MRPL57 (mitochondrial ribosomal protein L57)
- DYRK1A (dual specificity tyrosine phosphorylation regulated kinase 1A)
- GAL (galanin and GMAP prepropeptide)
- ZRANB2 (zinc finger RANBP2-type containing 2)
- LEAP2 (liver enriched antimicrobial peptide 2)
- TINAGL1 (tubulointerstitial nephritis antigen like 1)
- SLC24A4 (solute carrier family 24 member 4)
- CELA2B (chymotrypsin like elastase 2B)
- SLC30A1 (solute carrier family 30 member 1)

Gene set: SH2D2A
SH2 domain containing 2A. This gene encodes an adaptor protein thought to function in T-cell signal transduction. A related protein in mouse is responsible for the activation of lymphocyte-specific protein-tyrosine kinase and functions in downstream signaling. Alternative splicing results in multiple transcript variants. [provided by RefSeq, Mar 2010] (NCBI Entrez Gene Database, 9047)
